Organism: Mus musculus
Source: Enrichr library HDSigDB Mouse 2021
Set type: gene signatures collected for Huntington's disease research
Resource: https://www.hdinhd.org/

Genes (18):
- Ribc2 (RIB43A domain with coiled-coils 2)
- Cfap45 (cilia and flagella associated protein 45)
- Dnah12 (dynein, axonemal, heavy chain 12)
- Cfap157 (cilia and flagella associated protein 157)
- Dnai3 (dynein axonemal intermediate chain 3)
- Stoml3 (stomatin (Epb7.2)-like 3)
- Spag17 (sperm associated antigen 17)
- Armc3 (armadillo repeat containing 3)
- Lrrc74b (leucine rich repeat containing 74B)
- Foxj1 (forkhead box J1)
- Slc47a1 (solute carrier family 47, member 1)
- Cibar2 (CBY1 interacting BAR domain containing 2)
- Hoatz (HOATZ cilia and flagella associated protein)
- Adgb (androglobin)
- Cfap77 (cilia and flagella associated protein 77)
- Dnah9 (dynein, axonemal, heavy chain 9)
- Fam81b (family with sequence similarity 81, member B)
- Drc12 (dynein regulatory complex subunit 12)

Set: Markers Of Head Of Caudate Nucleus In Striatum PMID22996553
Study: PMID:22996553
